Organism: Homo sapiens
Source: Enrichr library LINCS L1000 Chem Pert
Set type: genes differentially expressed after treatment with a drug or compound
Resource: https://clue.io/

Up-regulated or higher (132):
CDC14B, ENPP1, GCLC, TRPM3, WFDC8, ZKSCAN5, ANP32A, GPR176, CLCN7, TAS2R4, CLIP1, RELB, ANXA2P2, NR0B2, FEZ2, TAX1BP1, TANC2, ADAM17, ZWINT, CAT, ADSL, CMAS, KIAA0753, HUNK, MAPRE3,
SLC29A1, ANKRD12, SYNRG, CEMIP2, ADH5, APMAP, RREB1, CAPN10, ARHGEF18, GPATCH8, NTRK2, CREB1, OR1D2, FAM234B, ASAP2, CCNC, PIP4K2A, IL22RA1, BMP8A, LOX, TCP11L1, TAF6, RPA1, COPS7B, L1CAM,
RAE1, ASRGL1, HIGD1B, CXCR5, CCKAR, CDC14A, AAGAB, NPHP4, DDX31, ALG8, PLSCR2, CHML, ADAMTS7, PRAMEF11, DTNA, KLHL35, FCGR2A, CCDC6, TRIM13, NPHP1, TAF4, ACTG1, IVNS1ABP, HUS1, CBFA2T2,
CRBN, RFX1, CEP76, HLA-DRA, REEP4, CAPRIN1, SLC25A13, CAPG, C11orf71, VAPB, DENND1C, HAVCR1, TMEM230, PRCP, SCYL3, CYP2W1, GRIN1, HK1, HOXA2, CASKIN2, KCNJ16, AFP, NVL, EI24, FMO5,
FZD9, DHX38, ABI2, GABRG2, ATP6V0A1, HEY1, COPS8, CALU, ANGPT2, TRAM2, APEH, FBXL12, IL16, NPAS2, PPP2R5D, SOX11, PHKA1, FSD1, GPC4, MFNG, PKLR, CCL25, PDE4DIP, ABR, NPEPL1,
UCP3, CYTH1, NRP2, ANXA2P1, MVB12B, IL6ST, CCKBR

Down-regulated or lower (115):
ACADL, ACAT1, ADAMTS2, AIMP2, AKR1B1, ANKRD36B, AP3S2, APOBR, ARL14, ASMT, ATF7IP, ATP5MG, ATP5PO, ATP6V1F, ATRX, ATXN7L1, BDH1, BET1, BHLHE40, CA4, CAMK2A, CARS2, CASP7, CCND3, CD320,
CD84, CDC45, CDK6, CHD3, CHEK2, CHMP1B, CIB2, CLDN7, CLEC4E, CNPY2, COBLL1, COG7, COL18A1, COL19A1, COL6A2, CORIN, CRY2, CSNK1A1, CYLC1, CYP1A1, CYP2C9, DDR1, DEPDC5, DLGAP1, DNAJC22,
DPP6, DSP, DST, EDAR, EEF1D, EFCAB14, EHD1, ELK4, EML3, ERN1, ETV5, ETV6, EXOC1, FASN, FEV, FHL1, FKBP4, FMO2, FPGT, GPAA1, GYG2, HDAC6, HDLBP, HELLS, HELZ,
HLA-DPA1, HMG20B, HSD17B12, HSPH1, IGHM, KPLCE, LAMA3, LINC00588, LPGAT1, MAN2B1, MELK, MIR9-1HG, NTRK2, PPIL2, PPP1R15A, PSG6, PTK2, RFX5, RSRP1, SCP2, SGF29, SH3BP5, SLC35F6, SMNDC1, TFDP1,
TRAPPC13, TRIB1, UBE2J1, XBP1, YJU2, ZNF839, ZNF93, ZNHIT2, ZNHIT6, ZPBP, ZRSR2, ZSCAN12, ZSCAN16, ZYX, ZZEF1

Gene list: CPC006 U937 6H-ro 28-1675 ?-160.0
